Organism: Homo sapiens
Source: Harmonizome dataset Tahoe Therapeutics Tahoe 100M Perturbation Atlas
Set type: drug perturbation
Association: gene-drug perturbation associations by differential expression of gene following drug perturbation
Measurement: gene expression by RNA-seq

Increased expression (100):
ERO1A, PLEC, LOC112694756, GNPDA1, ARRDC3, FAM13A, NDRG1, THSD4, PTPRJ, ERRFI1, PTPRM, HDLBP, RICTOR, GPRC5A, RBPJ, CAV1, SOD2, PABPC1, LAMB3, FNDC3B, EGFR, ANXA2, MYOF, HNRNPU, HSPA5,
FHIP1A, GCLC, IGFBP3, STRN3, CTBP2, WDR45B, SEMA4B, SHANK2, GRAMD1B, FNBP1L, BZW1, H1-0, HELZ, IGF1R, TES, SCEL, MORF4L2, USP3, HBP1, ANKRD11, AFF1, TMEM165, BIRC6, EGLN3, EIF4H,
PPP2R2A, HNRNPD, ACTG1, TPD52, XPO1, CD163L1, RNMT, YWHAZ, LMO7, ATP2B1, ITGB1, ZMYM2, PM20D1, DYRK1A, MARK3, PYGL, ARID2, PRKAR1A, CCNY, SRGAP1, NCKAP1, ADAM17, LIMCH1, TRIO, YTHDC1,
KDM5B, OGA, STAG2, CXCL8, ANXA5, PDE8A, KMT2E, HNRNPA2B1, PJA2, SPTBN1, ECT2, TRA2A, ATP13A3, AHNAK2, ROCK2, RAPGEF2, DDIT4, SF3B1, DYNC1H1, UVRAG, DOCK1, HUWE1, ANKRD10, TBC1D8, TLK1

Decreased expression (100):
- GAPDH (glyceraldehyde-3-phosphate dehydrogenase)
- RPS3 (ribosomal protein S3)
- LAMC2 (laminin subunit gamma 2)
- TMSB10 (thymosin beta 10)
- UBC (ubiquitin C)
- RPS27A (ribosomal protein S27a)
- STAT1 (signal transducer and activator of transcription 1)
- RPL37A (ribosomal protein L37a)
- RPS12 (ribosomal protein S12)
- ANKRD12 (ankyrin repeat domain 12)
- MT2A (metallothionein 2A)
- RPS6 (ribosomal protein S6)
- TPT1 (tumor protein, translationally-controlled 1)
- CCNL1 (cyclin L1)
- RPS8 (ribosomal protein S8)
- TMTC2 (transmembrane O-mannosyltransferase targeting cadherins 2)
- PTGS2 (prostaglandin-endoperoxide synthase 2)
- EGR1 (early growth response 1)
- ELF3 (E74 like ETS transcription factor 3)
- RABGEF1 (RAB guanine nucleotide exchange factor 1)
- RPS24 (ribosomal protein S24)
- RPS17 (ribosomal protein S17)
- RPL31 (ribosomal protein L31)
- RPS27 (ribosomal protein S27)
- SEC61G (SEC61 translocon subunit gamma)
- SLC7A11 (solute carrier family 7 member 11)
- NSUN6 (NOP2/Sun RNA methyltransferase 6)
- HLA-B (major histocompatibility complex, class I, B)
- RPL5 (ribosomal protein L5)
- RPLP1 (ribosomal protein lateral stalk subunit P1)
- FTL (ferritin light chain)
- RPS29 (ribosomal protein S29)
- MCTP1 (multiple C2 and transmembrane domain containing 1)
- SENP5 (SUMO specific peptidase 5)
- RPL17-C18orf32 (RPL17-C18orf32 readthrough)
- MKNK2 (MAPK interacting serine/threonine kinase 2)
- PTPRD (protein tyrosine phosphatase receptor type D)
- LANCL2 (LanC like glutathione S-transferase 2)
- CTNNB1 (catenin beta 1)
- BOD1L1 (biorientation of chromosomes in cell division 1 like 1)
- PARP14 (poly(ADP-ribose) polymerase family member 14)
- FRY (FRY microtubule binding protein)
- KIAA1217 (KIAA1217)
- RPLP2 (ribosomal protein lateral stalk subunit P2)
- OSMR (oncostatin M receptor)
- RPS14 (ribosomal protein S14)
- NR3C1 (nuclear receptor subfamily 3 group C member 1)
- FTH1 (ferritin heavy chain 1)
- PAPOLA (poly(A) polymerase alpha)
- UQCRB (ubiquinol-cytochrome c reductase binding protein)
- WDR26 (WD repeat domain 26)
- LRP1B (LDL receptor related protein 1B)
- ELL2 (elongation factor for RNA polymerase II 2)
- RPL26 (ribosomal protein L26)
- NFE2L2 (NFE2 like bZIP transcription factor 2)
- RPL37 (ribosomal protein L37)
- PHLDA1 (pleckstrin homology like domain family A member 1)
- RPS23 (ribosomal protein S23)
- CPEB2 (cytoplasmic polyadenylation element binding protein 2)
- IFI6 (interferon alpha inducible protein 6)
- RPS2 (ribosomal protein S2)
- TOP1 (DNA topoisomerase I)
- RPS19 (ribosomal protein S19)
- IMMP2L (inner mitochondrial membrane peptidase subunit 2)
- CST3 (cystatin C)
- ZBTB20 (zinc finger and BTB domain containing 20)
- CTNND1 (catenin delta 1)
- IFI44L (interferon induced protein 44 like)
- ITGA2 (integrin subunit alpha 2)
- RPL19 (ribosomal protein L19)
- PNN (pinin, desmosome associated protein)
- PPFIA1 (PPFI scaffold protein A1)
- SEMA3C (semaphorin 3C)
- RPL9 (ribosomal protein L9)
- PMP22 (peripheral myelin protein 22)
- HM13 (histocompatibility minor 13)
- AREG (amphiregulin)
- MGST1 (microsomal glutathione S-transferase 1)
- CCDC91 (coiled-coil domain containing 91)
- KCNMA1 (potassium calcium-activated channel subfamily M alpha 1)
- S100P (S100 calcium binding protein P)
- RPL36A (ribosomal protein L36a)
- HDAC9 (histone deacetylase 9)
- B2M (beta-2-microglobulin)
- CEACAM5 (CEA cell adhesion molecule 5)
- DSCAM (DS cell adhesion molecule)
- ASH1L (ASH1 like histone lysine methyltransferase)
- ERN1 (endoplasmic reticulum to nucleus signaling 1)
- SLC5A3 (solute carrier family 5 member 3)
- NPC1 (NPC intracellular cholesterol transporter 1)
- RPS25 (ribosomal protein S25)
- TMEM87A (transmembrane protein 87A)
- S100A11 (S100 calcium binding protein A11)
- ASPH (aspartate beta-hydroxylase)
- DDX17 (DEAD-box helicase 17)
- SLTM (SAFB like transcription modulator)
- ZKSCAN1 (zinc finger with KRAB and SCAN domains 1)
- PLAUR (plasminogen activator, urokinase receptor)
- SYAP1 (synapse associated protein 1)
- RPL12 (ribosomal protein L12)

Gene list: Berbamine (dihydrochloride)_NCI-H1573
Berbamine (dihydrochloride) perturbation in NCI-H1573 cell line (Tahoe Therapeutics)
